Organism: Homo sapiens
Source: Enrichr library LINCS L1000 Chem Pert
Set type: genes differentially expressed after treatment with a drug or compound
Resource: https://clue.io/

Up-regulated or higher (21):
- PRR14 (proline rich 14)
- CLCN7 (Cl-/H+ antiporter 7)
- UBR7 (ubiquitin protein ligase E3 component n-recognin 7)
- AMACR (alpha-methylacyl-CoA racemase)
- IL17RB (interleukin 17 receptor B)
- FOXC2 (forkhead box C2)
- LMX1B (LIM homeobox transcription factor 1 beta)
- ATP2A3 (ATPase sarcoplasmic/endoplasmic reticulum Ca2+ transporting 3)
- JUN (Jun proto-oncogene, AP-1 transcription factor subunit)
- ITGB5 (integrin subunit beta 5)
- MPP3 (MAGUK p55 scaffold protein 3)
- TM4SF1 (transmembrane 4 L six family member 1)
- ALG12 (ALG12 alpha-1,6-mannosyltransferase)
- CYP2R1 (cytochrome P450 family 2 subfamily R member 1)
- TANC2 (tetratricopeptide repeat, ankyrin repeat and coiled-coil containing 2)
- LAMP2 (lysosome associated membrane protein 2)
- HUS1 (HUS1 checkpoint clamp component)
- HACL2 (2-hydroxyacyl-CoA lyase 2)
- PPFIBP2 (PPFIB scaffold protein 2)
- TALDO1 (transaldolase 1)
- HNRNPA3 (heterogeneous nuclear ribonucleoprotein A3)

Down-regulated or lower (20):
ASMT, ARG2, B3GALT1, AMZ2, CCL5, STAMBP, EHD1, DLEC1, SGCB, ADM, BCAT2, EHMT1, CDHR1, EVA1B, DRD1, FMO2, TNFRSF4, AP1M2, ALDH3A1, EIF1AX

Set: CPC014 A549 24H-hy-10344-10.0
